LJP005 MCF10A 3H-mitoxantrone-1.11
Homo sapiens, Enrichr library LINCS L1000 Chem Pert

Set type: genes differentially expressed after treatment with a drug or compound
Resource: https://clue.io/

Up-regulated or higher (43):
CXCL6 CXCL3 FCGBP MTSS1 RPL37A RELB FOSB ASPN CYP1B1 EGFL6 PRUNE2 TBC1D9 CXCL8 IGF1R BTG2 EGR1 CXCL2 CADM1 TNFAIP2 LAMP3 PMAIP1 NFKBIA CYP1A1 MAGED2 COL11A1
GDF15 JUN SLC1A1 IL1B RPS11 ATF3 CXCL1 ZNF274 PTGS2 APLP2 TNFAIP3 CD83 MXRA5 RPL38 CDKN1A COLEC12 MX1 ICAM1

Down-regulated or lower (65):
- AKR1C3 (aldo-keto reductase family 1 member C3)
- AMIGO2 (adhesion molecule with Ig like domain 2)
- ANXA3 (annexin A3)
- AURKA (aurora kinase A)
- CDC42EP3 (CDC42 effector protein 3)
- CENPE (centromere protein E)
- CENPF (centromere protein F)
- CHIC2 (cysteine rich hydrophobic domain 2)
- CHN1 (chimerin 1)
- CRISP3 (cysteine rich secretory protein 3)
- CTSG (cathepsin G)
- CXCL12 (C-X-C motif chemokine ligand 12)
- CXCL13 (C-X-C motif chemokine ligand 13)
- DCN (decorin)
- DDIT4 (DNA damage inducible transcript 4)
- DKK1 (dickkopf Wnt signaling pathway inhibitor 1)
- DPYSL2 (dihydropyrimidinase like 2)
- DUSP4 (dual specificity phosphatase 4)
- EFEMP1 (EGF-like fibulin extracellular matrix protein 1)
- EGLN3 (egl-9 family hypoxia inducible factor 3)
- ELANE (elastase, neutrophil expressed)
- ENC1 (ectodermal-neural cortex 1)
- ENPP2 (ectonucleotide pyrophosphatase/phosphodiesterase 2)
- GABRP (gamma-aminobutyric acid type A receptor subunit pi)
- GZMA (granzyme A)
- HEPH (hephaestin)
- HMGA2 (high mobility group AT-hook 2)
- IGFBP5 (insulin like growth factor binding protein 5)
- IGFBP7 (insulin like growth factor binding protein 7)
- ITGA6 (integrin subunit alpha 6)
- JADE2 (jade family PHD finger 2)
- KRT23 (keratin 23)
- LYZ (lysozyme)
- MT1E (metallothionein 1E)
- MT1F (metallothionein 1F)
- MT1G (metallothionein 1G)
- MT1H (metallothionein 1H)
- MT1HL1 (metallothionein 1H like 1)
- MT1X (metallothionein 1X)
- MXRA7 (matrix remodeling associated 7)
- MYC (MYC proto-oncogene, bHLH transcription factor)
- NET1 (neuroepithelial cell transforming 1)
- NR3C1 (nuclear receptor subfamily 3 group C member 1)
- OPN3 (opsin 3)
- P2RY14 (purinergic receptor P2Y14)
- PHLDA1 (pleckstrin homology like domain family A member 1)
- PRSS3 (serine protease 3)
- RGS2 (regulator of G protein signaling 2)
- RGS5 (regulator of G protein signaling 5)
- S100A8 (S100 calcium binding protein A8)
- SCGB1D2 (secretoglobin family 1D member 2)
- SCGB2A2 (secretoglobin family 2A member 2)
- SERPINB2 (serpin family B member 2)
- SERPINE1 (serpin family E member 1)
- SFRP1 (secreted frizzled related protein 1)
- SLC7A1 (solute carrier family 7 member 1)
- SPARCL1 (SPARC like 1)
- SPP1 (secreted phosphoprotein 1)
- TFF1 (trefoil factor 1)
- TGFBR2 (transforming growth factor beta receptor 2)
- TOP2A (DNA topoisomerase II alpha)
- TXNIP (thioredoxin interacting protein)
- UAP1 (UDP-N-acetylglucosamine pyrophosphorylase 1)
- VCAN (versican)
- ZMIZ1 (zinc finger MIZ-type containing 1)
